Silenced gene: REV1
Species: Homo sapiens
Database: CM4AI KOLF21J CRISPRi Gene Perturbation Atlas, Harmonizome

Up-regulated genes (201):
MYOC, NLRP8, P2RX2, AVPR1A, VWA8, ASB4, TEX101, ZFC3H1, ERVW-1, TCF21, SLC16A11, ADRA1B, TOPAZ1, PCDHB1, NLRP14, COMMD1, C22orf42, MS4A13, CNTN6, UNC45B, C1orf94, SEPTIN12, LRCOL1, ZNF257, EFCC1,
DSPP, CD33, RAX2, S100A1, SLC1A1, ADGRA1, THOC2, BTN3A3, CD8A, SLC5A7, OR3A1, TMCC1, CD19, CXorf49C, ARFGAP3, CHKB, H4C15, PSKH1, OR9A4, MUC6, LGALS2, RAB7B, DYTN, SESTD1, IPPK,
LINGO4, GPR61, FAM228A, TMEM238L, MCMBP, CD74, SLC2A13, RXFP2, EDDM3B, C9orf57, CFAP206, SPNS3, PRSS54, UCN, DNMT3B, LAMP3, LGALS4, TBC1D3B, TMED3, CCDC177, RMDN3, GCSAM, MRC1, URAD, TMEM126A,
DDX43, C13orf46, HRG, CFAP97D1, CGA, C4orf50, APOL3, FGFR2, VAX2, SERINC4, ZNF571, IREB2, FCN3, FPR1, ACSM1, BFSP2, HSDL2, GNG2, NXPE1, CD22, XAB2, CCDC9B, VSX2, IP6K1, LRRC70,
ZSCAN10, KCNG4, CEACAM6, ENTPD8, SPATA31G1, SPINK13, VWA1, SLC39A5, OPA1, OR1R1, ASB15, H3-5, ZCCHC12, RIMBP3C, ZNF593OS, CDO1, LRRC24, APOBEC1, SULT2A1, CIMIP2C, MR1, STAG1, FAM240C, GPD1, C8orf89,
MAGEB17, STMND1, ZNF75A, UGT2B4, ZNF585B, ABCD2, GBA3, PDE6C, OTOP2, ZNF888, SLFN12L, TRPV5, FGF13, AADACL4, GPR26, TBC1D3I, CFDP1, SLX1B, KLLN, CBY2, ANXA8, TARM1, CENPP, LRRC74B, PRKACG,
PAX3, RIIAD1, HSPB9, OR2A2, DEXI, LRRN4CL, MARCOL, CHRM4, CAPN9, PCDHA8, MTNR1B, LRRC37A, ARX, VAV1, CCDC197, OR2L2, CYP3A4, NKX6-2, MS4A6E, IFT140, KRABD1, SPDYC, IER5, OLFML2B, AQP7,
C9orf152, MRPL2, GUCY1A1, NCKAP5, KLF2, LBX2, CCDC42, ABCA13, SETSIP, NXPE2, NR5A1, CXCR5, CBLN3, WNT4, MUSK, ISM2, CPT1C, TTC22, IL12A, HTRA4, DNHD1, WNT9B, FOXD1, GATA4, CDH5,
KCNV1
